Cell-essential genes in IM95
Homo sapiens, BioGRID ORCS

Genes with a Scaled Bayesian Factor (BF) greater than 0 were identified as fitness genes (hits) for this cell line in this CRISPR screen. The modified BAGEL analysis computed gene-level BFs by the sgRNAs by averaging them instead of summing them. A 5% FDR threshold was used.

Cells: IM95 (Gastric Adenocarcinoma Cell Line)
Setup: Timecourse, 14 Days
Phenotype: cell proliferation
Library: Human CRISPR Library v.1.1 (CRISPRn, knockout, Cas9)
Format: Pool, negative selection
Genes scored: 17995
Analysis: BAGEL
Hit criterion: Score.1 (Bayes Factor) > 0.0
Study: Behan FM (2019), PMID 30971826

Hits (926):
USP17L5 RPL26 KIF23 SNRPF CDK1 SNRPA1 RPS4X MED11 RPS21 SNRPG SNRPE RPS7 RPS29 RPS28 RPS15 RPL5 RPL34 RPL31 RPL23A RPL21 RPL18A RPL15 RPL13 RGPD6 RAN
PLGLB2 SNU13 HSPE1 H2BC15 H2BC7 FAM86B1 BCL2L2-PABPN1 ARF4 UBL5 UBA52 RPS11 PRELID3B SPC25 PHB1 DHDDS H2AC14 WDR33 KIF11 CDC27 POLR2B SF3B5 RPL3 RPL37A HSPA9 RPL27A
RPS15A HNRNPL EEF1A1 TBC1D3F RPS3 PSMB4 DYNC1I2 NOP58 RPL7 PHB2 CCT4 GTPBP4 PRPF19 RPL11 ATP6V0C SRSF3 AURKB LCE1E ATP6V1A RPL6 SNRPD3 NPLOC4 MAD2L1 RPS12 EEF2
HSPD1 DHFR EIF4A3 RPL36 RPL8 PRMT1 TOP2A RPA1 FAU XAB2 HYPK CFAP298 RPS23 CSE1L SARS1 ESPL1 DTL RPLP1 RANGAP1 RPL10A SF3B3 PGAM4 RPL19 ALYREF PRELID1
H3C14 RBX1 BYSL PHF5A RPL23 SF3A3 SART3 TICRR CDC26 PPIL2 USP39 SNRPD1 HEATR1 RPS16 EIF2B2 CKAP5 SRBD1 GINS1 TRAPPC3 EIF6 KIN NUP93 RPL17 UBE2I SRSF2
NIFK RBMX LRR1 THOC2 EIF1AX POLD1 MED20 NDUFC2-KCTD14 NARS1 SF1 DONSON POLR2F SRP54 DDX56 RPS5 POP1 YARS1 PSMA2 IGBP1 PAFAH1B1 POLR2A PSMD6 SCD RPL36A CDC7
RBBP8 ANAPC10 RPL12 MFAP1 PCBP1 RPF2 HNRNPK COPB1 RPL32 SMC4 USP7 RPA3 SF3B6 TRNT1 LSM2 PSMC4 TSR2 SEC61A1 PRPF38A DAD1 EIF3F ABCE1 ERH CDC16 ANKLE2
SDE2 PSMB2 EXOSC3 ANAPC4 WDR43 PUF60 H3C13 LSM7 SRP19 PLK1 UTP11 COPB2 RPL18 RBM39 CWC22 NEDD1 CPSF3 PCNA UTP15 ARCN1 IARS1 VPS25 PSMC3 EIF2B3 RPL22L1
RPS19 ATP6V0D1 CCT8 PSMB3 PSMD11 GSPT1 DUT H2BC3 IPO11 SNAP23 SAE1 LAS1L INTS11 PLK4 PIK3CA TCP1 RSL24D1 SUPV3L1 CENPM CSNK1A1 TYMS SPDL1 SOD1 RRM2 KPNB1
POLR1F ERCC3 SS18L2 POLR3B IPO13 ZNHIT2 PMPCB COPS2 RBBP4 SMU1 AQR QARS1 SUPT16H RPS8 NKAP PSMA1 PHAX RPS20 PRPF4 RIOK1 PSMC6 TUBGCP4 PDCD7 RRM1 CDC123
TOP1 MT1E RRN3 LSM5 EIF1 LSM4 PSMA6 CAPZB SBDS UFD1 LARS1 MYC PSMC2 POP5 STX4 TRMT112 TUT1 CARS1 SCAP PSMA7 CENPK H2BC21 CHEK1 DHX9 SRSF7
MED28 RPL14 RPS9 CDK11A TAF1B RPL35A IK TUBA1B TPR COPZ1 CDC23 RPL30 DARS1 PAK1IP1 YBX1 RTF2 GTF2B DDX3X PCID2 ARIH1 NAA50 FARSB SSU72 RPL13A CDT1
TUBGCP3 PSMD1 SEH1L FARSA DTYMK GTF2E1 UBE2D3 EFTUD2 GRB2 XRN1 ACTL6A NUS1 OGT TXNL4A NOP16 TIMM23 NCBP1 MED6 MAK16 ORC6 DDX49 DDX54 PMF1 SDAD1 CDC5L
NDUFB9 AFG3L2 RBM17 CRNKL1 SNW1 EIF2B5 MED4 BMS1 IMP3 DKC1 NMD3 SMARCA5 ALG1L1P DHX37 NEDD8 UTP20 VCP CLP1 POLR2L UPF2 LSM3 SPC24 FCF1 MED14 COPA
H2BC4 PRAMEF6 EIF2B4 POLE2 PSMD3 INTS2 H2BC9 VCY NIP7 SNRNP27 EIF3D HMGCS1 PPIA CDC37 SF3A1 SF3A2 MDN1 UBTF TARS1 MCM7 NCAPG MRPS21 XRCC6 CDC42 GNL3
HAUS1 LIN52 TMA7 INTS7 CDC20 THOC3 NUP133 RABGGTB MFN2 RUVBL2 SPCS3 BCL2L1 TARDBP DDX18 RPSA ATP5MG ISCU DDX10 GPN2 U2AF1 VARS1 CUL4A SNRPD2 PRAMEF5 H2AC16
MCM3AP MED31 TOPBP1 MZT1 MARCHF5 CDC45 PWP2 NPM1 SPOUT1 TINF2 ATP6V1G1 HAUS7 SFPQ AARS1 WTAP SYF2 RCC1 RABL2A GINS2 PPWD1 RPAP1 RPS13 ICE1 MAGOH ATP6V1B2
POLR2C SNRNP200 MCM10 ATP5F1A POLR2D PELO RACGAP1 EIF5A DHX8 EIF3B CDK7 EXOSC6 SUPT5H XPO1 PNPT1 RPS18 TTC27 UBA2 CHAF1B CHMP2A NUCLEOLIN TTC1 RCL1 EIF4E PKMYT1
RPA2 PCYT1A ZBTB35 PAM16 MTBP THOC5 RBM22 SRSF1 RSL1D1 EXOSC9 DDX51 TAF1 BRF2 CCNK RRP15 PPP1CB NSL1 NOL9 WDR82 RPS14 PSMD4 ZRSR2 MRPS14 TIMM13 TUBG1
DENR BRIX1 METTL17 DNTTIP2 DMAP1 RPL4 ATP6V1H PRIM1 PTTG1 MBTPS2 ACIN1 RPL27 ATP5F1D NUTF2 HSPA8 WDR12 EIF3I TANGO6 ARMC7 DSN1 DDB1 FBXO5 EPRS1 EIF2S3 ATP5PF
U2SURP DYNLRB1 WRN BIRC5 WDR70 RAD51 CENPW PSMD13 PSMA5 EIF3A GPKOW RFC4 SAP30BP EXOSC8 CCT6A ATR SSX4 NOL7 DEFB4A RRP12 TUBA1C ATP6V1D BUB1B CAB39 ERGIC2
GTF2E2 KAT8 MED27 NOL10 SMG1 ACTR2 RNPC3 KRTAP9-4 CCT3 NCAPH2 AMY1B ATP5PD RPS6 NUP155 RAD51C CDC73 SPCS2 RACK1 NUDT21 RHEB NAA20 KRR1 RPL35 RPL22 ARL2
POLR3A FKBP1A CENPA POLR2H DDX20 WDR77 DDOST TPT1 POLR3E ECT2 IFNA21 POLR1B MCM4 KARS1 NSA2 CHMP6 SENP6 PRC1 DDX39B IPO9 CTNNB1 SAMM50 SF3B1 NOPCHAP1 ANAPC5
RPLP0 NOL6 H3-4 PWP1 POLR2K TOMM22 WDR18 NUP50 ATP5F1C COPG1 MCM2 EIF3J MAD2L1BP H2AC15 RPS10 CTDP1 ETF1 HAUS8 BUB3 WDR75 YKT6 MRPS5 PSMD14 NAT10 PDCD5
DNM2 LCE1F HINFP NCAPD3 DDX27 H2AC6 ARMC10 PTPN11 DR1 RIOK2 NUP98 ALG2 COPE GGPS1 TUBB FIP1L1 NPIPA5 NUF2 STX18 EFR3A CENPC H2AC17 PYROXD1 METTL16 CRKL
HTATSF1 ANAPC1 NCAPH MRPL34 MED17 MASTL MIS18BP1 NDC80 GRPEL1 GBF1 PMF1-BGLAP TXNL4B ILF2 HCFC1 WDR1 SIN3A SEC61G LCE2A RFC5 POLR2G PISD MAX EIF2S1 FBL SNF8
CLTC TOP3A TPX2 KRTAP4-11 RPL7L1 TUBGCP2 NOB1 RRP1 PPAN ALG11 ENY2 PPP4C TUBGCP6 LCE1A NCBP2 RBM8A PPIL4 PFDN1 KRT86 AKIRIN2 MARS1 SLC35B1 GTF3C1 CCT5 RNPS1
COPS5 ATP6V1C1 SNRNP70 KANSL2 DDX47 SMC3 CELSR2 GNL3L CENPN DHX36 RTEL1 ABT1 ING3 MRPL45 PFDN2 PRPF8 TUBB4B ATP5PO RUVBL1 EIF3G RPL36AL BCLAF1 RBM14 MRPL10 GTF2F2
TTC7A DHX16 TFDP1 INCENP DEXI UBE2C KRTAP5-6 CPSF2 WEE1 SMG5 KRTAP5-10 ISG20L2 TAF1A GARS1 WDR36 EIF2S2 POTEI DNAJA3 NOL12 MPHOSPH6 FSAF1 CLSPN HJURP EGFR RPP38
RAMAC IMP4 EIF3M BUD23 UBB RRAGA CDK9 YJU2 CLNS1A GAK INTS4 SAP18 MTRF1L SUPT6H DAP3 SPRTN PSMG4 SACM1L NAA15 NDC1 SYMPK PSMC1 PRPF6 PMPCA WARS1
OTOP1 POLD3 MRPS10 NHP2 POLR3H MED7 UBA1 DYNC1H1 NAPA ARGLU1 TSR1 MPHOSPH10 LCE3D TRAPPC8 CCT7 SLC25A5 MCL1 EXOSC7 DUXA VIRMA EIF4G1 POLR2E U2AF2 WDR25 YAP1
RBBP6 ACTG1 DEFB129 OLA1 TRIM49 COPS8 UXT NRDE2 DDX59 BACC1 GMPS NSF SNAPC3 SMC1A ERCC2 EEF1B2 NUP160 RAC1 MBTPS1 PSMB5 UTP25 BARD1 CENPE MRGBP NAPG
LONP1 CTDNEP1 VPS18 TOMM40 COX17 H2BC11 RPP14 EXOSC4 KDELR1 SSRP1 RPF1 ISY1 CHCHD3 NUP62 PGGT1B RNGTT SRFBP1 NACA PRPF40A H2AC20 PSMD2 CSTF3 MYBBP1A KRTAP9-2 TTC19
CIT RBMXL1 EXOC3 DHX15 BET1 LSG1 KRTAP5-1 POTEJ ZNG1A GNL2 TAF10 VMP1 TMSB15A RER1 TSG101 ZNF431 GTF3A SCFD1 RPE KRTAP5-11 WDR3 NUDT4 FNTA ATP6V0B NUP85
SRP9 AHCTF1 GTF3C5 RTF1 WDR55 IER3IP1 PABPN1 UQCRH DCLRE1B POLR2I MRTO4 AAMP DHFR2 SMARCE1 PES1 DCTN4 MIX23 EIF5 CRCP NAA10 SHQ1 PREB SHC1 RRP9 729574
ARPC4 SEC61B NCKAP5L H2BC13 CEP192 CCT2 COPS6 PSMD12 SEC63 AK6 SNAPC2 NHLRC2 GTF2A2 GTF3C2 CNOT1 RBMX2 COQ4 ZCCHC9 SNAPC1 RPS19BP1 HARS1 UQCRQ OPA1 PTP4A1 TFAM
LSM6 GOLGA6A UBR4 DNAJC11 NUBP1 TACC3 POMP LCE2C CIAO3 SRP68 AATF CSNK2B HEPN1 CINP URB2 CMPK1 VPS35 TIMM44 GTF2A1 MEPCE SSR2 MED21 BRF1 RPL38 LYRM4
VPS16
